Organism: Homo sapiens
Source: Harmonizome dataset PerturbAtlas Signatures of Differentially Expressed Genes for Gene Perturbations
Set type: gene perturbation
Association: gene-gene perturbation associations by differential expression of gene A following perturbation of gene B
Measurement: gene expression by RNA-seq

Increased expression (100):
ZFP36L1 CABLES1 RASSF10 LAMC2 IRAK2 SERPINE1 TM4SF1 AKR1C2 PLIN2 PTGES AKR1C3 SQSTM1 RIPOR3 MSN LGR5 GNG11 KYNU PLK2 TNS3 CXCL5 BIRC3 TNFAIP2 TNIP1 AKR1C1 CLU
NPM3 C3 RESF1 CSF1 TXNRD1 FIBP IFNGR1 KRT80 C6orf141 MYH9 GPX4 PHLDB2 PABPC4 DNMBP AKAP12 AJUBA SOX4 SCARA3 SLC25A16 CLDN1 VIM RPL10 PDZK1IP1 SEMA3C CAVIN1
ITGAV USB1 EEF1D ITM2C LCN2 DUOX2 STAMBPL1 VNN1 SYNE1 FLNA SMAD6 CBX6 TMSB4X WNT7B PLTP CCNA2 TM4SF18 FTL EEF1A1 NFKBIZ KIFC3 ZC3H12A UGDH CPVL SMAD3
IGFBP3 BNIP3L IL32 RDH10 COTL1 ARHGEF28 UBASH3B PRDM8 NCEH1 VCL LGALS1 ZBED2 COL5A2 SLC5A3 IGFBP1 TMEM132A CCL20 CAVIN2 CAV1 GABRE CMTM3 NAV3 NAP1L1 FUT8 ZFAND5

Decreased expression (100):
DEAF1, DSG3, MUC5B, GJB1, DPEP1, TMEM151A, TM4SF5, TENT5A, METRNL, IGFL2, IDH2, SLC16A4, PLXNB3, MYORG, MARVELD2, NR4A1, RTP4, ASS1, ATP2A3, CYP27B1, MMP28, WWC3, ARRDC4, AKAP19, CDH3,
MEGF6, RNF144A, NOXA1, PMP22, OCLN, MELTF, CEACAM5, NSMCE4A, TMIGD1, HTRA1, GRAMD4, CDS1, PRR15, NHSL1, ABCC6, FA2H, BLACAT1, RTCA, ACOT1, CLDN2, RAB11FIP4, SH3PXD2A, CGREF1, LMF1, PARVB,
PHACTR3, OBSL1, PLLP, ALS2CL, FOS, TYSND1, THNSL2, NIPAL2, FBP1, WFDC2, FNDC10, KLK6, C6orf132, MXRA8, GSDMB, DDIT4, UNC5B, PCSK9, PGLS, HLA-F, HGSNAT, H6PD, CTSL, MLXIPL, EVA1C,
GANC, XYLT1, LAMP3, CYP2W1, GALNT12, ARL6IP6, PDGFA, PLEKHH1, UROS, AOC1, VIPR1, CARNS1, PRR15L, FOSB, ESRP1, RSAD2, PKD2, BDH1, KRT9, ERFE, TTBK1, HS3ST1, CMTM4, ONECUT3, DHRS9

Gene list: Perturb_1078_OE_ZBED2_SRP235000
OE perturbation targeting ZBED2 in AsPC-1 cell line (Study accession: SRP235000) (PerturbAtlas)
